fulvestrant-7096
Homo sapiens, Harmonizome dataset CMAP Signatures of Differentially Expressed Genes for Small Molecules

Set type: small molecule perturbation
Association: gene-small molecule associations by differential expression of gene following small molecule perturbation
Measurement: gene expression by microarray

Increased expression (100):
ACTN4, ADD1, ADISSP, ATG3, ATP6V1C1, BCKDHA, CAMTA2, CASK, CCDC93, CDH2, CPT2, CRY1, CTSD, CUL9, DIP2C, DMAC2, DUS2, E2F1, ECSIT, FAIM, FOXD1, FUBP1, GATC, GCFC2, GTF3C1,
HAUS6, HDAC4, HEATR6, HNMT, HNRNPD, IL33, IL6R, ISCA1, ITFG2, ITM2B, ITPR1, KBTBD4, KLF12, MANSC1, MAP3K4, MAP4, MDC1, MSRB2, MTG1, N4BP2L2, NDE1, NDUFAF7, NELFA, NR2F2, NUP50,
ODR4, P3H4, PAK4, PELI1, PEX11A, PLCE1, PLSCR1, PRKACA, PSPH, PTCD2, PTHLH, RAB29, RANGAP1, RC3H2, RDH11, RGS19, RNF31, RPS9, RRP15, RTL8A, SCAF4, SDHAF3, SETD6, SIPA1, SIX2,
SLC25A44, SLC35D2, SLC36A1, SMG1, SNX24, SPDEF, SQLE, SREBF1, SUGP2, TAB2, TCF12, TFPI, TGM2, TMBIM1, TMED2, TMEM267, TSPAN31, TTC33, UBE2I, USP5, VPS54, WDR82, WWTR1, ZBTB44, ZNF552

Decreased expression (99):
AAAS, ABCA7, ACTR3B, ALKBH1, APOO, ARHGEF10L, ATP13A2, ATXN2, AXIN1, BIK, BSPRY, C2orf42, CFAP44, CHPF, CLSPN, CNNM4, COMMD9, CTDP1, CUTC, CYP20A1, DCAF4, DET1, DHX8, DTWD1, DUSP9,
ELP3, ENTPD6, FBXO46, FCHO1, GAMT, GMPPB, GPRASP1, GTF2H3, GUCY1A1, HPS6, HSD17B11, HYI, IFIT2, IRF9, KIAA1549L, KLF7, KRT4, LMBR1L, LSM14B, LY6E, MAPK3, MCMBP, MED9, MFSD11, MGC12488,
MKLN1, MOSPD3, MPDU1, MTMR14, NINJ1, NOL6, OVGP1, PAFAH1B2, PAX6, PLCD1, PLD3, POM121, PPP2R2D, PTCD1, RAB3A, RNF113A, RNF19A, RPL13P5, RSPH14, SEC61A2, SLC2A6, SLC38A12, SNIP1, SNORA21, STARD13,
TAOK1, TBC1D19, TEDC2, TESK1, TGFBRAP1, THBS3, THOP1, TICAM1, TMEM268, TMEM53, TMEM62, TPK1, TRABD, TRIM21, TSPYL2, TUBA3C, VEZT, VPS39, ZBTB25, ZFYVE16, ZMAT5, ZNF136, ZNF350, ZNF654
